Organism: Homo sapiens
Source: Harmonizome dataset Tahoe Therapeutics Tahoe 100M Perturbation Atlas
Set type: drug perturbation
Association: gene-drug perturbation associations by differential expression of gene following drug perturbation
Measurement: gene expression by RNA-seq

Increased expression (100):
- SOD2 (superoxide dismutase 2)
- HMGA2 (high mobility group AT-hook 2)
- KCNMA1 (potassium calcium-activated channel subfamily M alpha 1)
- COL6A3 (collagen type VI alpha 3 chain)
- TRIO (trio Rho guanine nucleotide exchange factor)
- FN1 (fibronectin 1)
- FRMD4A (FERM domain containing 4A)
- ZSWIM6 (zinc finger SWIM-type containing 6)
- AHNAK (AHNAK nucleoprotein)
- HDAC9 (histone deacetylase 9)
- DST (dystonin)
- COL5A1 (collagen type V alpha 1 chain)
- GLIS3 (GLIS family zinc finger 3)
- MACF1 (microtubule actin crosslinking factor 1)
- AKAP12 (A-kinase anchoring protein 12)
- IMMP2L (inner mitochondrial membrane peptidase subunit 2)
- INTS6 (integrator complex subunit 6)
- MAGI2 (membrane associated guanylate kinase, WW and PDZ domain containing 2)
- AGAP1 (ArfGAP with GTPase domain, ankyrin repeat and PH domain 1)
- ZBTB38 (zinc finger and BTB domain containing 38)
- KYNU (kynureninase)
- MYH9 (myosin heavy chain 9)
- EEF2 (eukaryotic translation elongation factor 2)
- ABL2 (ABL proto-oncogene 2, non-receptor tyrosine kinase)
- SPTBN1 (spectrin beta, non-erythrocytic 1)
- HIVEP2 (HIVEP zinc finger 2)
- ABCA1 (ATP binding cassette subfamily A member 1)
- ASPH (aspartate beta-hydroxylase)
- EPAS1 (endothelial PAS domain protein 1)
- IQCJ-SCHIP1 (IQCJ-SCHIP1 readthrough)
- NEDD4L (NEDD4 like E3 ubiquitin protein ligase)
- IGFN1 (immunoglobulin like and fibronectin type III domain containing 1)
- SMAD3 (SMAD family member 3)
- ATXN1 (ataxin 1)
- EGFR (epidermal growth factor receptor)
- FLNA (filamin A)
- RNF213 (ring finger protein 213)
- EEF1A1 (eukaryotic translation elongation factor 1 alpha 1)
- PPFIBP1 (PPFIB scaffold protein 1)
- EFNA5 (ephrin A5)
- BICC1 (BicC family RNA binding protein 1)
- MYOF (myoferlin)
- PLOD2 (procollagen-lysine,2-oxoglutarate 5-dioxygenase 2)
- INHBA (inhibin subunit beta A)
- STC1 (stanniocalcin 1)
- SQSTM1 (sequestosome 1)
- FMNL2 (formin like 2)
- USP9X (ubiquitin specific peptidase 9 X-linked)
- VEGFA (vascular endothelial growth factor A)
- SEPTIN9 (septin 9)
- NR3C1 (nuclear receptor subfamily 3 group C member 1)
- LAMC1 (laminin subunit gamma 1)
- PRKCA (protein kinase C alpha)
- ASAP1 (ArfGAP with SH3 domain, ankyrin repeat and PH domain 1)
- DUSP10 (dual specificity phosphatase 10)
- DYNC1H1 (dynein cytoplasmic 1 heavy chain 1)
- TNS3 (tensin 3)
- PRELID2 (PRELI domain containing 2)
- EXT1 (exostosin glycosyltransferase 1)
- SPTAN1 (spectrin alpha, non-erythrocytic 1)
- MLPH (melanophilin)
- RAD51B (RAD51 paralog B)
- MYCBP2 (MYC binding protein 2)
- CPEB4 (cytoplasmic polyadenylation element binding protein 4)
- NABP1 (nucleic acid binding protein 1)
- RND3 (Rho family GTPase 3)
- SVIL (supervillin)
- TBC1D8 (TBC1 domain family member 8)
- TANC2 (tetratricopeptide repeat, ankyrin repeat and coiled-coil containing 2)
- NAV1 (neuron navigator 1)
- FLNB (filamin B)
- TUT7 (terminal uridylyl transferase 7)
- MICAL2 (microtubule associated monooxygenase, calponin and LIM domain containing 2)
- FNIP1 (folliculin interacting protein 1)
- LHFPL2 (LHFPL tetraspan subfamily member 2)
- FAM20C (FAM20C golgi associated secretory pathway kinase)
- GBE1 (1,4-alpha-glucan branching enzyme 1)
- ANKS1B (ankyrin repeat and sterile alpha motif domain containing 1B)
- TRIP12 (thyroid hormone receptor interactor 12)
- ZMIZ1 (zinc finger MIZ-type containing 1)
- PLEC (plectin)
- PALM2AKAP2 (PALM2 and AKAP2 fusion)
- VCL (vinculin)
- FER (FER tyrosine kinase)
- SMYD3 (SET and MYND domain containing 3)
- SIPA1L1 (signal induced proliferation associated 1 like 1)
- ABTB2 (ankyrin repeat and BTB domain containing 2)
- KLF12 (KLF transcription factor 12)
- SFTPA2 (surfactant protein A2)
- DCBLD1 (discoidin, CUB and LCCL domain containing 1)
- GFPT2 (glutamine--fructose-6-phosphate transaminase 2)
- FNDC3B (fibronectin type III domain containing 3B)
- PSD3 (pleckstrin and Sec7 domain containing 3)
- TLE4 (TLE family member 4, transcriptional corepressor)
- SDK1 (sidekick cell adhesion molecule 1)
- RUNX1 (RUNX family transcription factor 1)
- GOLGB1 (golgin B1)
- NAV2 (neuron navigator 2)
- TMEM132D (transmembrane protein 132D)
- TGM2 (transglutaminase 2)

Decreased expression (100):
- VIM (vimentin)
- GAPDH (glyceraldehyde-3-phosphate dehydrogenase)
- HLA-B (major histocompatibility complex, class I, B)
- NAMPT (nicotinamide phosphoribosyltransferase)
- MT2A (metallothionein 2A)
- TMSB10 (thymosin beta 10)
- FTL (ferritin light chain)
- TPT1 (tumor protein, translationally-controlled 1)
- SPARC (secreted protein acidic and cysteine rich)
- RPS12 (ribosomal protein S12)
- B2M (beta-2-microglobulin)
- PTMA (prothymosin alpha)
- RPS6 (ribosomal protein S6)
- FTH1 (ferritin heavy chain 1)
- RPL35A (ribosomal protein L35a)
- UGCG (UDP-glucose ceramide glucosyltransferase)
- EIF1 (eukaryotic translation initiation factor 1)
- TOP2A (DNA topoisomerase II alpha)
- RPS8 (ribosomal protein S8)
- CENPF (centromere protein F)
- RPL23 (ribosomal protein L23)
- TPM4 (tropomyosin 4)
- RPLP1 (ribosomal protein lateral stalk subunit P1)
- RPL36A (ribosomal protein L36a)
- RPS24 (ribosomal protein S24)
- MARCKS (myristoylated alanine rich protein kinase C substrate)
- RPS13 (ribosomal protein S13)
- RPLP2 (ribosomal protein lateral stalk subunit P2)
- ADM (adrenomedullin)
- RPL26 (ribosomal protein L26)
- RPL37A (ribosomal protein L37a)
- RPS3 (ribosomal protein S3)
- ARL6IP1 (ARL6 interacting reticulophagy regulator 1)
- MKI67 (marker of proliferation Ki-67)
- IER3 (immediate early response 3)
- GOLGA4 (golgin A4)
- HLA-A (major histocompatibility complex, class I, A)
- RPS19 (ribosomal protein S19)
- ITGB1 (integrin subunit beta 1)
- RPL12 (ribosomal protein L12)
- IFI6 (interferon alpha inducible protein 6)
- RPL31 (ribosomal protein L31)
- RPS23 (ribosomal protein S23)
- RPLP0 (ribosomal protein lateral stalk subunit P0)
- RPL11 (ribosomal protein L11)
- RPS21 (ribosomal protein S21)
- EGR1 (early growth response 1)
- HSP90B1 (heat shock protein 90 beta family member 1)
- IFITM3 (interferon induced transmembrane protein 3)
- NDRG1 (N-myc downstream regulated 1)
- SLC38A1 (solute carrier family 38 member 1)
- RPL37 (ribosomal protein L37)
- NUCKS1 (nuclear casein kinase and cyclin dependent kinase substrate 1)
- KPNB1 (karyopherin subunit beta 1)
- RPL19 (ribosomal protein L19)
- RACK1 (receptor for activated C kinase 1)
- BTG1 (BTG anti-proliferation factor 1)
- RTN4 (reticulon 4)
- RPS25 (ribosomal protein S25)
- RPL9 (ribosomal protein L9)
- RPL34 (ribosomal protein L34)
- DEK (DEK proto-oncogene)
- ARPC2 (actin related protein 2/3 complex subunit 2)
- ANLN (anillin, actin binding protein)
- ENO1 (enolase 1)
- KIF4A (kinesin family member 4A)
- RPL36 (ribosomal protein L36)
- RPL32 (ribosomal protein L32)
- SMC4 (structural maintenance of chromosomes 4)
- WSB1 (WD repeat and SOCS box containing 1)
- MXI1 (MAX interactor 1, dimerization protein)
- IFIT3 (interferon induced protein with tetratricopeptide repeats 3)
- HIF1A (hypoxia inducible factor 1 subunit alpha)
- ACTG1 (actin gamma 1)
- PRR11 (proline rich 11)
- RPL7A (ribosomal protein L7a)
- TMEM41B (transmembrane protein 41B)
- TPX2 (TPX2 microtubule nucleation factor)
- CDCP1 (CUB domain containing protein 1)
- RPS10 (ribosomal protein S10)
- GNAS (GNAS complex locus)
- RPL15 (ribosomal protein L15)
- RPL5 (ribosomal protein L5)
- CD63 (CD63 molecule)
- PABPC1 (poly(A) binding protein cytoplasmic 1)
- PGK1 (phosphoglycerate kinase 1)
- RPS14 (ribosomal protein S14)
- MATR3 (matrin 3)
- DIAPH3 (diaphanous related formin 3)
- CALR (calreticulin)
- RPL28 (ribosomal protein L28)
- HSP90AB1 (heat shock protein 90 alpha family class B member 1)
- IFITM1 (interferon induced transmembrane protein 1)
- RPL38 (ribosomal protein L38)
- RB1CC1 (RB1 inducible coiled-coil 1)
- RPL27A (ribosomal protein L27a)
- RPS27 (ribosomal protein S27)
- RPL35 (ribosomal protein L35)
- KLF6 (KLF transcription factor 6)
- TUBB (tubulin beta class I)

Set: Amsacrine_SNU-423
Amsacrine perturbation in SNU-423 cell line (Tahoe Therapeutics)
